# CRCGN009_HEPG2_24H:I14

Organism: Homo sapiens
Source: Harmonizome dataset Carcinogenome Chemical Perturbation Carcinogenicity Signatures
Set type: small molecule perturbation
Association: gene-small molecule perturbation associations by differential expression of gene following small molecule perturbation
Measurement: gene expression by L1000 assay

5-(4-{2-[methyl(2-pyridinyl)amino]ethoxy}benzyl)-1,3-thiazolidine-2,4-dione 10.91 um perturbation at 24 h in HEPG2 (Carcinogenome)

Increased expression (32):
- KCNK1 (potassium two pore domain channel subfamily K member 1)
- STIMATE (STIM activating enhancer)
- LCN2 (lipocalin 2)
- NOTCH1 (notch receptor 1)
- PPARG (peroxisome proliferator activated receptor gamma)
- CHMP6 (charged multivesicular body protein 6)
- ABCC5 (ATP binding cassette subfamily C member 5)
- ADRB2 (adrenoceptor beta 2)
- E2F2 (E2F transcription factor 2)
- PRKCH (protein kinase C eta)
- CDC45 (cell division cycle 45)
- MINDY1 (MINDY lysine 48 deubiquitinase 1)
- CASP2 (caspase 2)
- PLS1 (plastin 1)
- GPER1 (G protein-coupled estrogen receptor 1)
- CYCS (cytochrome c, somatic)
- CCNF (cyclin F)
- ECH1 (enoyl-CoA hydratase 1)
- TIAM1 (TIAM Rac1 associated GEF 1)
- EZH2 (enhancer of zeste 2 polycomb repressive complex 2 subunit)
- MAPKAPK5 (MAPK activated protein kinase 5)
- DNM1 (dynamin 1)
- SFTPB (surfactant protein B)
- DRAP1 (DR1 associated protein 1)
- WDR7 (WD repeat domain 7)
- FAR2 (fatty acyl-CoA reductase 2)
- RBKS (ribokinase)
- GNA11 (G protein subunit alpha 11)
- NCOA4 (nuclear receptor coactivator 4)
- JADE2 (jade family PHD finger 2)
- ENC1 (ectodermal-neural cortex 1)
- NUDT9 (nudix hydrolase 9)

Decreased expression (23):
- SLC7A5 (solute carrier family 7 member 5)
- IARS2 (isoleucyl-tRNA synthetase 2, mitochondrial)
- CCNB2 (cyclin B2)
- UGDH (UDP-glucose 6-dehydrogenase)
- CSK (C-terminal Src kinase)
- SMNDC1 (survival motor neuron domain containing 1)
- LSM5 (LSM5 homolog, U6 small nuclear RNA and mRNA degradation associated)
- LDHD (lactate dehydrogenase D)
- PCCB (propionyl-CoA carboxylase subunit beta)
- ZNF586 (zinc finger protein 586)
- ZMIZ1 (zinc finger MIZ-type containing 1)
- CASP7 (caspase 7)
- ST6GALNAC2 (ST6 N-acetylgalactosaminide alpha-2,6-sialyltransferase 2)
- MAP4K4 (mitogen-activated protein kinase kinase kinase kinase 4)
- OXA1L (OXA1L mitochondrial inner membrane insertase)
- MAPK13 (mitogen-activated protein kinase 13)
- PRPF4 (pre-mRNA splicing tri-snRNP complex factor PRPF4)
- HMGCS1 (3-hydroxy-3-methylglutaryl-CoA synthase 1)
- LRRC41 (leucine rich repeat containing 41)
- TM9SF3 (transmembrane 9 superfamily member 3)
- DUSP5 (dual specificity phosphatase 5)
- PEG10 (paternally expressed 10)
- TOM1L2 (target of myb1 like 2 membrane trafficking protein)
